Gene set: Bosentan (hydrate)_PANC-1
Species: Homo sapiens
Database: Harmonizome dataset Tahoe Therapeutics Tahoe 100M Perturbation Atlas
Description: Bosentan (hydrate) perturbation in PANC-1 cell line (Tahoe Therapeutics)
Set type: drug perturbation
Association: gene-drug perturbation associations by differential expression of gene following drug perturbation
Measurement: gene expression by RNA-seq

Increased expression (100):
- AKAP12 (A-kinase anchoring protein 12)
- ERRFI1 (ERBB receptor feedback inhibitor 1)
- HSP90AB1 (heat shock protein 90 alpha family class B member 1)
- KCNMA1 (potassium calcium-activated channel subfamily M alpha 1)
- NPM1 (nucleophosmin 1)
- UACA (uveal autoantigen with coiled-coil domains and ankyrin repeats)
- SUPT5H (SPT5 homolog, DSIF elongation factor subunit)
- PTMA (prothymosin alpha)
- TRIO (trio Rho guanine nucleotide exchange factor)
- FBL (fibrillarin rRNA 2'-O-methyltransferase)
- HSP90B1 (heat shock protein 90 beta family member 1)
- HNRNPA2B1 (heterogeneous nuclear ribonucleoprotein A2/B1)
- OGA (O-GlcNAcase)
- ZNF292 (zinc finger protein 292)
- ENO1 (enolase 1)
- FMNL2 (formin like 2)
- SPAG9 (sperm associated antigen 9)
- PLOD2 (procollagen-lysine,2-oxoglutarate 5-dioxygenase 2)
- PRELID2 (PRELI domain containing 2)
- NAP1L1 (nucleosome assembly protein 1 like 1)
- ATP13A3 (ATPase 13A3)
- FNDC3B (fibronectin type III domain containing 3B)
- ERO1A (endoplasmic reticulum oxidoreductase 1 alpha)
- GOLGA4 (golgin A4)
- NAV2 (neuron navigator 2)
- LDHA (lactate dehydrogenase A)
- SNX14 (sorting nexin 14)
- CANX (calnexin)
- YWHAQ (tyrosine 3-monooxygenase/tryptophan 5-monooxygenase activation protein theta)
- PGK1 (phosphoglycerate kinase 1)
- AFAP1 (actin filament associated protein 1)
- AHNAK (AHNAK nucleoprotein)
- BIRC6 (baculoviral IAP repeat containing 6)
- SMG1 (SMG1 nonsense mediated mRNA decay associated PI3K related kinase)
- PDE10A (phosphodiesterase 10A)
- HSPA5 (heat shock protein family A (Hsp70) member 5)
- TXNRD1 (thioredoxin reductase 1)
- TFRC (transferrin receptor)
- CALM2 (calmodulin 2)
- BIRC2 (baculoviral IAP repeat containing 2)
- DNAJC5 (DnaJ heat shock protein family (Hsp40) member C5)
- SEC63 (SEC63 protein translocation regulator)
- CDK19 (cyclin dependent kinase 19)
- ADAM17 (ADAM metallopeptidase domain 17)
- EIF3A (eukaryotic translation initiation factor 3 subunit A)
- KDM3A (lysine demethylase 3A)
- PTPRJ (protein tyrosine phosphatase receptor type J)
- RB1CC1 (RB1 inducible coiled-coil 1)
- HSP90AA1 (heat shock protein 90 alpha family class A member 1)
- YWHAZ (tyrosine 3-monooxygenase/tryptophan 5-monooxygenase activation protein zeta)
- NUCKS1 (nuclear casein kinase and cyclin dependent kinase substrate 1)
- HSPD1 (heat shock protein family D (Hsp60) member 1)
- XPO1 (exportin 1)
- SUCO (SUN domain containing ossification factor)
- TRA2A (transformer 2 alpha homolog)
- DST (dystonin)
- USP3 (ubiquitin specific peptidase 3)
- TMEM123 (transmembrane protein 123)
- SPATS2L (spermatogenesis associated serine rich 2 like)
- ANKRD11 (ankyrin repeat domain 11)
- ANLN (anillin, actin binding protein)
- KTN1 (kinectin 1)
- ARRDC3 (arrestin domain containing 3)
- YWHAE (tyrosine 3-monooxygenase/tryptophan 5-monooxygenase activation protein epsilon)
- HNRNPA3 (heterogeneous nuclear ribonucleoprotein A3)
- ZMYM2 (zinc finger MYM-type containing 2)
- TRPM7 (transient receptor potential cation channel subfamily M member 7)
- SET (SET nuclear proto-oncogene)
- P4HA1 (prolyl 4-hydroxylase subunit alpha 1)
- SERINC1 (serine incorporator 1)
- TPD52 (tumor protein D52)
- HNRNPU (heterogeneous nuclear ribonucleoprotein U)
- MED13L (mediator complex subunit 13L)
- HNRNPDL (heterogeneous nuclear ribonucleoprotein D like)
- BRWD3 (bromodomain and WD repeat domain containing 3)
- RLF (RLF zinc finger)
- MATR3 (matrin 3)
- LCORL (ligand dependent nuclear receptor corepressor like)
- PRKDC (protein kinase, DNA-activated, catalytic subunit)
- SPTBN1 (spectrin beta, non-erythrocytic 1)
- ESYT2 (extended synaptotagmin 2)
- HNRNPR (heterogeneous nuclear ribonucleoprotein R)
- YAP1 (Yes1 associated transcriptional regulator)
- SYNCRIP (synaptotagmin binding cytoplasmic RNA interacting protein)
- PHIP (PHIP subunit of CUL4-Ring ligase complex)
- PSMC4 (proteasome 26S subunit, ATPase 4)
- HSPA9 (heat shock protein family A (Hsp70) member 9)
- DYNC1H1 (dynein cytoplasmic 1 heavy chain 1)
- TFG (trafficking from ER to golgi regulator)
- ACTR3 (actin related protein 3)
- BTAF1 (B-TFIID TATA-box binding protein associated factor 1)
- MYH9 (myosin heavy chain 9)
- UBE2O (ubiquitin conjugating enzyme E2 O)
- TM9SF3 (transmembrane 9 superfamily member 3)
- GFPT1 (glutamine--fructose-6-phosphate transaminase 1)
- BBX (BBX high mobility group box domain containing)
- AFDN (afadin, adherens junction formation factor)
- PDIA3 (protein disulfide isomerase family A member 3)
- YEATS2 (YEATS domain containing 2)
- EPRS1 (glutamyl-prolyl-tRNA synthetase 1)

Decreased expression (100):
VCL, ZFP36, EGR1, SAMD4B, GAPDH, ACTN4, PLEKHG2, AKT2, VIM, PHLDA1, CD44, WWTR1, TPM1, EGFR, NCEH1, NUP98, CARD18, VMP1, FHL2, SPRED2, INTS6, SLC4A7, ZNF780B, RPS16, DDAH1,
SCD, NABP1, UBASH3B, OSMR, MAP3K20, MSRB3, THSD4, PHF14, MYO1E, LOC102724023, ACTG1, PABPC1, SLC38A2, EXT1, SEMA4B, ITGB5, TMSB10, LOC112694756, TFPI, MCL1, FOSL1, ZBTB20, BMP6, MOSMO, SEMA3C,
NPAS2, SMURF2, AP2B1, BRD2, TNRC18, RPL35A, SEC14L1, RTN4, NPC1, MAP3K10, ARHGAP29, SLC7A11, PITPNC1, RASAL2, EHBP1, RAB7A, RSU1, KLF7, UBE2R2, HERC4, MTHFD1L, GNB1, TAPBP, HDAC9, NCOA7,
EPAS1, ASNS, HSPG2, ZSWIM6, PDLIM5, MAP1B, ITGAV, ZNF644, BMAL2, CCN2, GCNT2, TRIM66, BCL2L1, MYADM, ARIH1, PCF11, ATG7, RPL28, DSCAM, AXL, NT5E, TMEM41B, FAM120B, CTNND1, PPP1R10
